Organism: Homo sapiens
Source: ChEA3 benchmark signatures
Content: genes that go up after a single transcription factor is knocked out, knocked down or overexpressed (GEO study)

Genes (334):
ACTA2, ACTB, ADAM9, ADAMTS12, ADAR, ADGRL2, ALDH9A1, ALDOA, ANPEP, ANXA1, ANXA2, ANXA5, APLP2, APP, ARF4, ARHGDIA, ARL8B, ARRDC3, ASAH1, ATP2B1, ATP5F1A, ATP6AP1, ATP6V0E1, B2M, BDKRB2,
BIRC3, BMP2K, BSG, BTN3A3, CABLES1, CALM3, CALR, CAPN2, CAPZB, CAV1, CAVIN1, CCN1, CCN2, CD24, CD44, CD47, CD59, CD63, CDC25B, CDK6, CDKN2B, CFL1, CFL2, CLDN1, CLSTN1,
CLU, CNN2, CNTNAP1, COL1A2, COL4A5, COL5A1, COL6A1, COLGALT1, CORO1B, CORO1C, COTL1, CSF1, CTDSP2, CTNNA1, CTNND1, CTSA, CTSB, CTSD, CTSL, CUL4B, CXCL1, DAG1, DDAH1, DENND2A, DICER1,
DNAJA1, DSTN, DTX3L, ECE1, EEF1A1, EEF1G, EGFR, EHD2, EIF2S3, EIF3E, EIF3H, EIF4B, ELOVL1, ELOVL5, EMP1, ENTPD6, ERRFI1, EXT1, FBN1, FBXO32, FERMT2, FNDC3A, FTH1, FTL, GABARAP,
GBA1, GFPT2, GJA1, GLMP, GNAI2, GNPDA1, GNS, GOLM1, GPX4, GRHPR, HELZ2, HEXB, HM13, HMGA1, HMGA2, HMOX1, HNRNPA1, HSP90AB1, HSPA5, HSPA8, HSPA9, HSPD1, ICAM1, IFIT1, IFNGR2,
IGF2BP3, IGF2R, IGFBP3, IL13RA1, INSIG1, ITGA5, ITGAV, ITGB1, JAK1, KDELR2, KIAA0319L, KIRREL1, LAMP2, LASP1, LDLR, LMNA, LOX, LRP10, M6PR, MAN1A1, MAN2A1, MCFD2, MFAP2, MGAT4B, MGP,
MINK1, MORF4L1, MOV10, MT-CO2, MT-CO3, MT-ND3, MT1E, MT2A, MX1, MYH9, MYL12A, NCSTN, NEU1, NIBAN2, NPEPPS, NPM1, NQO1, NRAS, NT5E, OPN3, OPTN, OSMR, OXTR, P3H2, PABPC1,
PARP14, PBXIP1, PDCD6IP, PDLIM5, PEDS1, PEG10, PFN1, PGRMC2, PICALM, PIK3R1, PLAU, PLK2, PLPP6, PLXNA1, PNRC2, POLR1G, POLR2L, PPIF, PPP2CB, PPP2R1B, PPT1, PRDX1, PRRC2C, PRSS23, PTGER4,
PTK2, PTP4A2, PTPRK, PXDN, RAB7A, RACK1, RBFOX2, RCN1, RHOA, RHOC, RNASE1, RNASE12, RPL11, RPL13A, RPL14, RPL15, RPL17, RPL18A, RPL19, RPL22, RPL23, RPL23A, RPL26, RPL28, RPL3,
RPL30, RPL31, RPL32, RPL34, RPL35A, RPL37, RPL37A, RPL39, RPL4, RPL5, RPL6, RPL7, RPL7A, RPLP0, RPLP1, RPS11, RPS15A, RPS18, RPS20, RPS23, RPS24, RPS25, RPS27, RPS3, RPS3A,
RPS4X, RPS6, RPS7, RPS8, RRAGC, S100A10, S100A11, SCAMP3, SCARA5, SCGB1D1, SDCBP, SEC31A, SECTM1, SELENON, SEMA4B, SERPINH1, SHC1, SLC16A2, SLC1A5, SLC20A1, SLC25A6, SLC39A14, SLC3A2, SPARC, SQSTM1,
SREBF1, SRPRA, SSR1, SSR2, STAT1, STC2, STK40, STT3A, STXBP5, SUB1, TAPBP, TGFBI, THBS1, TIMP1, TIMP2, TIPARP, TM4SF1, TM9SF2, TM9SF3, TM9SF4, TMBIM1, TMED10, TMED5, TMEM14C, TMEM167A,
TMEM43, TMEM50A, TMEM64, TMSB10, TNC, TNFRSF10B, TNFRSF21, TNRC6A, TNS3, TPM1, TPM2, TPM3, TPM4, TPP1, TPRG1L, TPT1, TRAM1, TTC3, TUBB3, UBC, UBE2D3, UBE2V1, UGCG, USP9X, VAMP3,
VCL, VDAC1, VIM, WASHC2A, WASHC5, WWP1, YWHAB, YWHAZ, ZNFX1

Experiment: FOXD4L6 SIRNA BT549 HUMAN GSE79586 RNASEQ UP
